# STK11 knockdown 96h HEPG2

Organism: Homo sapiens
Source: Enrichr library L1000 Kinase and GPCR Perturbations
Set type: genes differentially expressed after knockdown, knockout, mutation or overexpression of the named gene
Resource: https://clue.io/

Up-regulated or higher (300):
B3GALT2 DOT1L MYBBP1A NRG2 SMG7 OTUD4 PACS1 LOC100130741 GRM4 UPF1 CATSPERZ BTG4 DAGLA VWA8 LCOR HSD3B1 TOM1L2 DDX4 NFS1 BRDT FRMPD4 FGF23 MAML3 RTF1 RPS15
TTC22 CABP1 NONO MUSK PPP1R37 SLC25A6 PRDM2 BMP8A CHAT HTR7P1 ADAM11 CHD1 TSSK2 OPRL1 BAZ2A SNTB2 MINK1 GABRA4 SMG6 TNXB RAPSN TNNI3K SMNDC1 LFNG POU6F1
AFG2B TSBP1 FCN2 TEX28 PIAS1 TEX13A MYL7 OR1E1 TTLL5 LOC57399 EDA RUNX1 ADCY9 URB1 COL19A1 KIF17 CEBPB CPSF1 TSSK1B CMKLR2 C22orf31 UBQLN3 OXT PHF8 SHPK
FBXO24 MC3R IDUA ANKMY1 H4C7 ADRA1A IGF2R GJA8 PGK2 KCND3 QPCTL PIK3R4 HCG9 BAZ1B GPR3 PLD2 RPL7A SLC22A13 AQR ADGB IL12RB1 PIDD1 TOP3A DYRK1A WNT1
KISS1 SF3A1 PLSCR2 GNL2 ZBTB7A FRMD1 CCL23 TLX2 HIC2 GRM7 APEX2 DNAAF8 XCR1 TBX2 BSDC1 IVD JRK MOGAT2 TAF1C PAFAH2 ZBTB40 RBM26 RS1 MAPRE3 UBE3A
MMP26 AKAP17A TCAF1 CACNA1B GFRA2 CNGB1 TAS2R7 KCNJ10 BAHD1 PPIL2 PACC1 RANBP17 ASIC2 CATSPERG CDH8 DGAT1 ANP32CP TSKS BTNL2 SCLY DIDO1 KCNV1 LPA PRX KLHL35
CACNA1E TNR LDHAL6B LZTS1 GSG1 MLLT1 GSTT4 GPR173 FAM224A CHD5 WNT10B MLN GJC2 CCDC30 STAB2 PRPS1L1 SFI1 ADRB1 GPR4 BCORL1 DEPDC5 GPR137 FKBP4 GIP MAST1
ASMTL-AS1 LOC100129648 EEF1A1 CCZ1 P2RX6 DUSP21 ADAM3A KLHL18 LRRC3 OR7A10 IL3 FFAR3 ADD2 LAGE3 SHH EPHA5 LPAL2 SAA3P ATXN3L PRM2 RASGRP2 SDC1 SRSF10 ZNF335 NDOR1
CCT8 AHDC1 SHBG AIRE TBC1D2B UBXN7 TBX1 BARX1 TMEM59L SETD4 GPR22 PHKA2 NR5A1 CAPN11 FER1L4 TDRD1 KSR1 PRMT2IP ADCY10 DKFZP434A062 ICAM5 TBR1 LOC100506571 GGT5 MAST2
SMARCA5 GTPBP1 NLGN3 ACRV1 PNPLA2 DRD3 HSF1 AFF1 TIMP1 NECTIN1 USP2 GPR135 OSBPL7 SART3 CYLC2 ACTL7A PPRC1 SOCS7 RPS6 KCNH2 PRM1 MYH15 MED14 TRAPPC14 MCF2
SYNGR4 MAPKBP1 ISG20L2 IQSEC2 CACNG2 PITX3 TCF25 PTPN1 FAM182B MIER2 MED25 PDHA2 KHDC4 SEC63 MEF2C OTOF NACA PRRG3 ESS2 ATG4B INHA CACNA1I MAP3K10 OR2B6 RBMXL2
C1orf35 PRRC2B DOC2A BTRC ELL TYRO3 TBX5 RPS24 CDC14A MMP1 SHCBP1L BACE2 ACTL7B POLR2A ATP8B3 STIM1 AGAP2 COA7 AKAP5 HOXD10 RORB KRT37 CHRND CRHR2 MBL1P

Down-regulated or lower (300):
ADAM10, ADAM20, ADARB1, ADPRH, AKAP8L, ALDOAP2, ANXA2, AP4S1, APC, APEX1, APP, ARHGEF12, ARK2N, ARMC8, ARNT, ATP6V0A1, AVL9, AZI2, B3GALT5, B4GALT7, BCKDK, BCL7C, BCO1, BLOC1S1, BRD7P3,
BTN2A3P, BUB1, C13ORF41, C22orf46P, C6orf47, CALM2, CCDC106, CCHCR1, CCSER2, CD22, CDC25C, CENPM, CEP131, CHMP4A, CHRNA10, CIAO2B, CLDN9, CLTB, CLTC, CRACDL, CRYGC, CWF19L1, CYLD, CYREN, DBP,
DCTN2, DDAH1, DDX28, DDX50, DEDD, DENND4B, DHX57, DMAC2L, DNAH2, DOCK5, DPH2, DSTYK, DUS4L, DUT, EDAR, EDC3, EFR3B, EHMT1, EMC9, ENSA, ERC1, EXOC3, EXOG, F2RL3, FAABTP,
FAM149B1, FAM66D, FAM76A, FAM90A1, FCAR, FGF17, FGF18, FKBP15, FNTB, FUT5, GALK2, GAPDH, GLP1R, GNAS, GNL3LP1, GOLGA1, GOSR2, GP5, GPATCH1, GPR50, GSTCD, H2BC11, H3C6, H4C6, HAUS5,
HCN2, HCRTR2, HFE, HMGN2, HMGXB3, HNF1A, HOXB5, HRH3, HTR1A, HTR1D, HTR1F, HYDIN, IKBKE, IL23A, IPO4, IQSEC3, ITPK1, JADE2, JPH2, JTB, KANK1, KANSL3, KCNA4, KCNQ3, KEAP1,
KIAA0087, KIAA1654, KIF20B, KLF12, KRT19P2, KRT3, KRT38, LAMA1, LHX1, LINC01711, LMX1B, LOC100287590, LOC440792, LOC644450, LRP6, MAFK, MAP3K14, MAP4K5, MBTPS2, METTL18, MFAP3, MINAR1, MLH3, MMP27, MPL,
MRPS11, MRPS14, MTA2, MTMR8, MYL6, MYO7B, MYRF, NAGLU, NCS1, NDUFA9, NDUFAF5, NDUFB2, NDUFB7, NGDN, NIPSNAP1, NOL10, NRF1, NSD1, NSL1, NTHL1, NUDT7, OCLM, OGG1, OR1A1, ORC5,
OSBPL10, OTUD7B, P2RY6, P3H3, PADI1, PADI4, PCDHA2, PDE3A, PDE6B, PDLIM7, PDPR, PFDN1, PFKFB4, PGGT1B, PGP, PIGC, PLAA, PLK4, POLD4, POLR3F, POU3F4, PPIB, PPP4R2, PRDM9, PRR34,
PSIP1, PSMB9, PSMC1, PSMC3IP, PSMD4, PSME1, PTPRJ, PTTG3P, RAD51B, RASA3, RBBP9, RCAN3, RECQL5, RFXANK, RMND5B, RNASEH2A, RNF2, RNLS, RPL23AP53, RPL39, RPLP0, RPS14, RPS23, RPS2P45, RRAGA,
RWDD2A, SCAND2P, SCN10A, SCNN1G, SEC22A, SEL1L, SEMA4F, SENP7, SFT2D2, SGPL1, SIK2, SIRT5, SLC11A1, SLC19A1, SLC39A2, SLC39A9, SLC8A1, SLCO1A2, SLCO5A1, SMAD5-AS1, SMC4, SMIM2, SMPD1, SNAPC3, SPDL1,
SSTR1, SSX3, SSX7, STAG1, STRA13, STRN, STX4, STXBP6, SYNRG, TADA2A, TADA3, TAP2, TAS2R14, TBCE, TCEAL4, TDRKH, TEDAR, TEDC2, TEFM, TGFBR1, THTPA, TINF2, TLR8, TM9SF1, TMEM39A,
TMPRSS5, TNKS, TOP3B, TPI1, TRGV5, TRMO, TRMT5, TRPC2, TRPM3, TSR3, TUB, UBOX5, UGGT1, ULBP1, VSX1, XYLB, ZBTB14, ZFPL1, ZIC4, ZNF174, ZNF235, ZNF24, ZNF688, ZNF821, ZSCAN16
